TMEM88B
Homo sapiens, CM4AI KOLF21J CRISPRi Gene Perturbation Atlas, Harmonizome

Up-regulated genes (267):
ABCA9, ACER1, ACOT1, ACP7, ACTL6A, ACTL8, ADRA1A, AIF1, ALG5, ALS2CL, ANKRD55, ANO3, ANXA8, ANXA9, AOAH, APOD, ARGLU1, ARR3, ATP5MJ, ATXN1L, B3GALT4, BATF, BTG1, BTN3A2, C17orf107,
C1orf202, C20orf204, C5AR2, C7, CA1, CABCOCO1, CAMK2B, CAPN3, CCDC154, CCDC9B, CCK, CCNB1IP1, CCNT2, CD22, CD48, CDC20B, CDKAL1, CDRT4, CERCAM, CFAP141, CHAF1A, CHST13, CIMAP1D, CLEC19A, CLEC7A,
CPB2, CPED1, CRTAM, CRTC1, CSMD3, CSTF3, CTSE, CTSS, CXCL14, CXCL16, CXCL3, CYP2F1, DCAF12L2, DCDC2B, DCLK2, DDX47, DGCR6L, DLL4, DNHD1, DRC12, DRD2, DRP2, DSC1, DUSP13B, DUSP8,
DYNAP, ECE2, EIF3I, EMC8, ENDOG, ENPP3, EPHB1, EPPIN, ERAP2, ERG28, ETV6, EZHIP, F5, FABP12, FBXL12, FCER2, FGFBP2, FIMP1, FLRT1, FMR1NB, GC, GCSAML, GET4, GJA9, GJC2,
GNB2, GPAT3, GSDMA, GSPT1, GSTT2, GUSB, H3C3, H4C14, HES3, HLA-DOB, IGSF11, IL17REL, IL18R1, IL32, IL6, INHBC, IRAG2, IRX3, ITGAD, KCNV1, KMT5A, KRT3, KRT86, KRTAP13-4, LCN8,
LGALS7B, LGR5, LINGO1, LOC124901449, LOX, LRCOL1, LRP6, LRRC19, LRRC72, LTB, LYPD1, LYST, MAGEA4, MAP4K1, MBD4, MEPE, METTL21C, METTL24, MMP21, MORN5, MPO, MRPS21, MTCH1, MTTP, MUCL3,
MYL10, MYLK2, NCR3LG1, NDUFA9, NEU4, NEUROG2, NFKB2, NIBAN1, NIBAN3, NOTO, NPFF, NR1H4, NTN5, NUTM2A, NUTM2B, ODAD1, OLFML1, OR14A16, OR2H2, OR56A4, OSGIN2, OTOGL, OTOS, PABPC1L2A, PANO1,
PAX5, PCDH19, PCDHA13, PCDHB11, PCDHB14, PCDHGA7, PDIK1L, PEX5L, PGBD4, PGBDF, PGR, PHF1, PIGX, PKDCC, PKHD1L1, PLA2G12B, PPP1R14D, PRICKLE4, PRORP, PRSS51, PSG9, PSMB3, PTGS1, PTP4A1, R3HDML,
RAB33B, RAD21, RANBP3L, RAP2C, RBM27, RDM1, RERGL, RFPL2, RHOQ, ROPN1L, RPS20, RUNX3, S100A2, SBK2, SERPINE1, SGPP2, SHB, SIX3, SLC22A14, SLC25A41, SLC2A10, SLC35G5, SLC39A4, SLC5A1, SNRPD3,
SNTN, SPDEF, SPMIP8, ST8SIA3, STARD5, STING1, SUSD5, SYT12, TAS2R46, TBX10, TCTA, TEKTIP1, TG, TGM3, TLCD2, TMEM121, TMEM255A, TNFAIP6, TNK1, TNMD, TRAF3IP3, TRIM10, TRIM15, TRIM28, TRIM42,
TRIM73, TRPA1, TRPV5, TUBA1B, TXLNB, UBE2R2, UBE3B, WDR87, WT1, ZNF221, ZNF322, ZNF366, ZNF385A, ZNF530, ZNF548, ZNF843, ZPLD1
